Organism: Homo sapiens
Source: Enrichr library LINCS L1000 Chem Pert
Set type: genes differentially expressed after treatment with a drug or compound
Resource: https://clue.io/

Up-regulated or higher (170):
PPIG, MPC2, ACOX3, PLS1, DAPK1, CCNA2, GALR2, EDEM3, CEP57, SEC63, DKK3, LST1, GK, CNPPD1, DNMT3L, PTN, CDK10, SND1-IT1, CRH, HTR5A, ZNF862, CHRD, NUP62, RELB, LIMK2,
RC3H2, COL1A1, CDKN2D, GSC2, FGFR4, BHMT2, CYP39A1, CS, CLDND1, AKR1C2, FZR1, PRPF18, RMC1, CTNNA1, CHRNA2, BEST2, HMGXB4, ELP4, KRAS, APBA1, NSG2, DST, SYNGR3, DHRS12, ETV2,
VCAM1, HBS1L, PTGES, SPP1, GUCY1B2, HAB1, PKP3, ERBB3, CLU, CRYGB, ECEL1, CPNE6, GADD45A, TAF7L, SNHG20, ANGPTL2, DLGAP1, CACNA1F, KAT8, CLASP2, ENSA, CHIT1, NOX4, EIF3B, ARHGDIA,
MEIS3P1, DPT, ALDH3A2, FOXO4, PMEPA1, LIMCH1, RASA1, PDGFRA, EI24, AOX1, CFH, IFT122, CRYGA, SMC1A, EDA, CCND2, ACOT9, SLC17A7, DDX52, ADARB1, TAF9B, CALU, CA5BP1, IGF1R, CEP68,
FBXO24, CACNA1D, GNAI2, REEP4, ADAM23, BNIP3, DNAJC15, DSG2, COPS7B, DUSP22, APBB2, BAP1, BTD, ANXA9, PTK2B, BDH2, KAT2B, FAS, ATP6V0A2, CRYGC, AKR1C3, REX1BD, BRMS1, CDKN2A, NOP14-AS1,
FSHB, HS2ST1, CAMK2B, NFIB, CCNA1, GNAI3, CSF2, GHR, MXI1, DCTD, PPP1R3D, DTL, AURKA, MYNN, NOTCH1, CCDC144A, CEP76, UTP14A, KCNF1, CARD8, SLCO5A1, FRS2, PBX1, ABCC3, DMTN,
PTPN21, PPP6R1, ANGPT2, ADAM22, DCLK1, EN2, RAB3GAP2, ALDH1B1, H2AX, ATP6V0A1, COPS8, LIG3, CHD5, ENTPD4, GRN, MIA2, ITGB4, PACSIN3, GDF10, APOC4

Down-regulated or lower (175):
AARSD1, AASDHPPT, ACTB, ACTN4, ACTR2, ACTR5, ADAM5, ADCY1, ADD3, ADGRB1, ADGRE3, AFF1, AGER, AGK, ALPK1, AMD1, ANXA5, AP1M2, APAF1, APBB2, APC2, APEH, ARAP2, ARHGAP25, ARHGAP35,
ARL6IP4, ARMC8, ARRB2, ASAH1, ASB1, ASMT, ASPN, ATP2A3, ATP2C1, ATP6V1D, ATP9A, AVPI1, B3GALT1, BAD, BAHD1, BBS7, BCR, BECN1, BLCAP, BLK, BSPRY, C2CD2, CABIN1, CALY, CAPZB,
CASP10, CCHCR1, CCNH, CCNT2, CD244, CD3G, CD47, CD7, CDC14A, CDH18, CDKL5, CEACAM21, CEP135, CES3, CHD3, CHD7, CLCA1, COA1, CROCC, CRYZ, CSPG5, CTRL, CUL9, CXCL2, CXCR1,
CYP1A1, DAXX, DBP, DCAF8, DDX43, DEGS1, DMP1, DNAH17, DNAJC4, DNAJC6, DSCC1, DSP, DTX3, DUSP3, DUSP4, EBP, EFCAB14, EIF1, EIF2AK1, ELK4, ELMO1, EPS8L3, ERAP1, FAM13A, FBLN2,
FBXO11, FKBP1A, FPGT, FRAT2, FRZB, FTCD, FUBP1, GABRR2, GAPDH, GCNT1, GFI1B, GLOD4, GMIP, GNPAT, GPR161, GPR25, GPR65, GUCY1A2, HCG4, HFE, HLA-DMA, HLA-DRA, HUNK, IL1A, JPT2,
LAGE3, LINC01565, LRCH1, LYRM1, ME2, MNAT1, MOG, MYL9, NALF2, NCK2, NPAS2, NPRL3, NREP, NUSAP1, P2RY13, PHGDH, PIGB, PLK1, POP4, PRDX6, PRR15L, PSMC6, RAB3GAP1, RECK, RFX5,
RLBP1, RTL10, SHB, SLC25A46, SMNDC1, STAT5B, TCERG1, TCF3, TIMM17B, TMCO1, TOP2A, TOX4, TRAPPC6A, UBE2L6, USP14, UTP25, ZC2HC1C, ZNF84, ZNF93, ZNHIT1, ZPBP, ZRSR2, ZSCAN12, ZSCAN16, ZYX

Gene set: CPC014 MCF7 24H-BRD-K75081836-10.0
